Organism: Homo sapiens
Source: Enrichr library LINCS L1000 Chem Pert Consensus Sigs
Set type: genes differentially expressed after treatment with a drug or compound
Resource: https://maayanlab.cloud/sigcom-lincs/#/Download

Up-regulated or higher (245):
AHSG, RGCC, VWA8, KRT13, MMP11, ZMYM2, NUSAP1, EIF1AY, PIEZO1, CRYBG1, SERPINA3, ARPP19, GALNT1, ACTN1, SS18L1, EFR3A, SAA4, MMP13, COL11A1, CD74, LPIN1, FASN, REV1, AEBP1, HP,
ABLIM1, IGLL1, MBL2, AIM2, KRT18, TCL1A, OSBPL10, ITIH2, TCTA, DPY19L4, GPR87, CLPX, EFHD1, ADM, SERPINB4, FMO3, PLCXD1, SPRR1B, KRT5, PXDN, RPS4Y1, KANK1, MPO, TPD52, LAMA3,
KRT16, AZGP1, UGT2B28, ORM1, TXNDC9, KRT15, APOB, CREB3L2, EHD3, KLK6, KRT17, ENAH, SERPINB3, S100A9, SRD5A1, PAPOLA, TMPRSS11E, PANK3, LXN, KRT6A, LCN2, PKP1, KAT2B, PRTN3, TBC1D9,
CYB5A, SEMA4C, GOLGA8A, IFITM2, HSD17B11, QPCT, FKBP5, PRKAR1A, ADGRG2, IFITM3, SCD, SNX10, CD9, MBOAT2, STEAP1, APMAP, VPS28, SLC35F2, NPTN, SEC62, COL5A2, FAM3C, RAB38, CLSTN1, CAPRIN2,
S100A8, NRIP1, SIAH2, AHNAK2, SREBF1, PPFIA1, ALG6, SLC7A5, FNDC3B, CLCA2, ELANE, CST6, UAP1, ACACA, KCTD3, PRG2, CDH3, S100A12, SUPV3L1, SC5D, ITGA5, RHOB, PCTP, HMGA2, CSTB,
S100A10, SPG11, KRT14, SERINC5, UBE3C, VSNL1, KRT19, GLDC, GLRX, MMP14, MAPK6, KLF2, ERMP1, EMC2, PDE4DIP, HACD2, ST6GAL1, CHSY1, FGG, LMAN1, S100A7, PTPN12, FADS2, UPP1, CDH1,
NFKBIA, TIPARP, ELK3, FN1, LSM5, FOXO3, ZBTB16, GRINA, TES, FBXW7, DDIT4, ANKRD28, DHCR24, SERPINE1, SCUBE2, MYO5C, XBP1, THBS2, HMGCS1, KIF5C, TFAP2C, SLC39A6, SPINT1, LAMB3, RAPGEF2,
CBFB, PPL, ANPEP, EMP1, SPRR3, PXN, SPAG4, CLIC4, IARS2, HSD17B6, PTPRG, BLNK, POU2AF1, SLC7A1, ITGB5, F5, DHRS2, CD38, SPOCK1, KRT6B, AHNAK, CUX2, WASF1, ELOVL5, ALG8,
FGB, KRT23, CKAP4, CYP3A7, S100A2, SLC38A1, APOC1, ITGB7, MMP9, EREG, MFGE8, AQP3, RHCG, EDEM1, SEMA3C, SLC19A2, MPZL2, SLC20A1, ELP1, SQLE, KDM5D, TSC22D3, PER1, TGFA, ASNS,
AZU1, RREB1, TNC, GSAP, KLK2, PRKCB, NELL2, GABBR1, ENTPD4, CRABP2, SOX10, ANXA1, FKBP11, ACSL1, MSMB, RAD23B, ECM1, CCNC, ARFGEF2, PCMTD2

Down-regulated or lower (245):
SLC39A8, TLR5, SFTPC, LPL, PODXL, AGR2, HOPX, ZFPM2, INSM1, ID4, CXCL3, HSD11B2, HSPA8, PDGFD, PRPF4, HPRT1, TMEM164, RAI2, SNX11, TSPAN7, P2RY13, RNASE6, EFNB2, NCK1, C7,
CCL21, ID1, TMEM176A, LGALS9, ID2, CDH17, ISG15, DMD, LMO2, RNASE1, ABCG1, MT1F, COL6A3, COLEC12, MFAP4, CDC45, DMBT1, FCGBP, TOX3, KCNJ2, TESC, PRELP, ARMCX6, EML1, KLF4,
RASSF2, MDK, IGFBP3, SFTPA2, BMP2, RIOX2, RELN, TOX, PKIA, CCL2, CYBA, CX3CR1, RELB, DCHS1, TNXB, PTP4A2, GMDS, PEPD, DCN, IGFBP5, RRAGD, PACSIN3, ITM2A, TLE4, TDP2,
TNFRSF1B, SOX9, WNT5A, TFF1, APOBEC3G, SERPINE2, EDNRA, TNFSF13, PDLIM3, CXCL5, LGALS3, FMO2, ZCCHC24, GNG5, ADAMTS5, GPI, FJX1, RRS1, SELENOW, AKR1C3, TMC5, ADRB2, FRZB, PLEKHO1, TEK,
PAPSS2, LPAR6, PER3, MECOM, CLEC2B, CD300A, F2RL1, TFPI2, SLC12A2, SLC25A5, F2R, TFF3, NXT1, IL17RB, ASCL1, MRPL34, MLF1, AOC1, ADAMDEC1, EPHB2, ID3, NFE2L2, AKR1C1, AKR7A3, NRP1,
CDK2AP2, PSMD2, KCTD12, F8, MYL6B, DKK3, LAGE3, RPS5, PDGFRA, TRAPPC3, MMP12, LGALS4, MEIS1, PEF1, OTULINL, CXCL12, GIMAP6, MAL, GSTM3, JAM3, GNG11, HERC5, DLK1, JAM2, TFPI,
TCIM, UTP14A, FOXF1, PLA2G2A, EIF5, PSMB10, GULP1, ERAP2, CYBRD1, FOLR1, ATF3, DRC9, AXL, LAMA4, QKI, MCUR1, MUC13, SNRPB, MAF, TBX2, MGP, CHGB, FBLN5, PCNA, CADM1,
GPRC5B, PSMC3, CD93, IFT20, TNFSF10, EIF3I, CIAPIN1, S100P, DOK5, ASRGL1, IGF1, PTPRN2, DAB2, PTGER4, ELF3, PLPP3, MID1, IER3, MPPED2, ITPRID2, TENT5A, IFIT1, NEBL, SRPX, MSLN,
GPR65, KLF5, DLX2, LYRM4, FTH1, STAR, SLC25A14, MAN1C1, RAB8B, NR4A2, AKR7A2, BAD, MARCKSL1, DES, CEACAM5, NQO1, MS4A4A, CLEC7A, CLU, CD86, PELI2, CDKN1C, PTPRO, HOXB6, ZDHHC14,
WFDC2, ICAM2, TMEM176B, MS4A6A, ZW10, TSPAN8, COG2, KIF2C, TLR7, TIMM9, HOMER1, TCEAL2, ANK2, FEZ1, TWIST1, ZBTB18, NR1D2, ZNF410, SCN3A, PPP1R16B

Set: Megestrol-Acetate
